Organism: Homo sapiens
Source: Enrichr library HDSigDB Human 2021
Set type: gene signatures collected for Huntington's disease research
Resource: https://www.hdinhd.org/

Genes (1162):
ADTRP LST1 UBFD1 SEMA4D SIGLEC24P HACD4 MRPL54 SV2A SIGLEC1 ECHDC3 F8A2 AP1B1 CNR2 LRRC56 MYO1C SARAF EVA1B CXCL12 NRP1 WDR12 CXADR FARP1 PLK4 CERCAM ABHD18
ELAPOR1 SCO2 NABP1 GPC2 FRMD6 CHCHD10 TCFL5 EFNA1 ERP27 ATP8B2 ZDHHC11B TUT4 MLYCD ECSIT KCNH3 MTMR12 MS4A6E GPRASP2 SLC26A6 GOSR2 CGAS MDC1 SRRM2 CXCL11 CNTNAP1
SLC49A3 AMPD3 SLC35A2 FXYD7 SLCO4C1 SAMD14 LOXL3 LILRA6 DHRS4L1 MYADM TOR2A MLST8 DPP3 MRTFA SLC2A8 HSD17B8 ATP6V1F ANAPC7 NMB BAALC L1CAM COMMD1 POMGNT2 ALG1L2 NME2
TRIM69 P3H3 CARD10 OAS2 ALG13 MRPL15 MLLT11 SMARCD3 RRP9 THEM6 LZTS1 PDZD7 ZNF24 JARID2 ANO8 NRSN2 H4C15 CNTLN AMOT LYRM2 B4GALNT4 RHOBTB3 FBXW9 DOHH ZBTB16
SLC44A2 NDFIP2 GSTM3 TEAD2 COL7A1 DUSP8 ERGIC3 NELFE POLD3 GPR171 NOXA1 GMIP MAX MTG1 OCIAD2 DNPEP PYCARD ECRG4 MYO7A PUM3 JSRP1 ISOC2 IGFBP4 DNAJC28 PRSS1
FAM91A1 PRRT3 ALG3 PRR7 SHISA2 MRPL27 PODXL2 TIPE1 SLC52A2 CHCHD4 HAMP CCDC34 PSMB5 ABHD11 G6PC3 LRFN4 HOXA5 FOLR3 LRRC1 CYB5D1 FBN2 KIF1B H2AC8 HSD17B10 PRKCB
PURB PFDN6 LGALS9C H4C1 KLF12 MST1L FBXO44 LAPTM4B ZCWPW1 UQCR10 SLC35B1 UQCC2 DNAJB12 HYOU1 ZFP14 INF2 NHLRC2 KLRG1 SYNGR1 KNOP1 ZNF541 RAB11FIP5 ADAMTSL5 PRCC MYH10
GTF2IRD1 TENT5C H4C8 B4GALT4 POLR1C TMEM268 NAT8 SLC35D4 LCK CSF3R CXCR4 SRPRB GTF2A1L RPF2 CNFN DLL1 OS9 MRPS6 PDK3 IDH3A SNRNP25 NUPR1 PPP1R13L SLC27A3 MRPL18
PMM2 BRMS1 ICA1 DDT PDIA5 ARMCX2 MAP4K2 FAM171A1 FXYD1 CAMTA1 PTGES2 PEX10 PLOD1 FAM117B IL7 RBM3 RFESD SPRY1 PLEKHH2 PATJ ORMDL1 ZNF267 GBE1 NCKIPSD ALPG
IL18 MRPS18A ANG DPAGT1 H2BC5 PRKAA1 TNFRSF10C XPC MED8 CCR7 HPS1 RBM4B RARRES1 ARHGAP32 COPRS PDZD4 IFT140 JMJD1C QTRT1 IL18R1 TXNRD2 LILRA3 HSF4 AFG3L2 ATP6V0E2
TCEA2 TFPT SIGLECL1 GPATCH4 TRIM47 TSPAN10 SP140 CBX7 GRPEL2 ANK3 RECK ODC1 CYFIP2 STK17B NAGA PXDC1 BCL11B LETM1 EPS15L1 RWDD2A TUBB4A DNAJC12 NAAA SLC35D2 LAIR2
ZNF219 BSPRY IPO13 FAM174A LAYN QPCT LILRA2 SMYD3 DYRK3 CNPY4 ARL4A CAVIN1 SLC25A43 TRIM14 TMEM200A HSPH1 SPCS3 NR1H3 RLN2 SOX4 ARID5B RIN1 TOR3A RAPGEF6 CDK6
XYLT2 LARS2 NECTIN3 WDR33 SPEG LONRF3 ZNF827 MS4A6A PRKCQ EFHD1 MRPL23 PTGIR SNX6 DNPH1 LRRC20 CLIP3 SLC5A6 AXIN2 ABHD14A F13A1 GTF2IRD2 EIF5A2 ZNF841 H4C6 ITFG2
COMT ITPA ATF5 ARAP3 TXN2 PPP1R16B SLC25A23 LRRC41 BEX3 CDKN1C FLYWCH1 LANCL2 MRPL12 LGALS9 N4BP2L2 PHPT1 PIP4K2B H4C13 FLT4 CD44 SPIB METTL1 ERBB3 GAMT VCL
SETD4 CPLX1 CPT1C TM7SF2 ZBTB3 BCKDHA PRSS3 HAUS4 CD5 SLFN13 RASSF4 NLN H4C11 RELL2 SLC30A7 BMP2K ZDHHC11 ATP2A2 SGCE COL18A1 FAH BIRC3 RPS21 PRRT2 CLDND1
PRSS2 FGF9 TOMM40 FECH SPRED2 RPUSD1 ABHD8 ZNF281 KATNAL1 RABGGTA TREX2 CYP4F22 EFEMP2 GALK2 KRT2 PDE7A WDR90 TMED1 AFG1L PCBD1 PDIA4 MORC4 SCIMP FBXO34 COA7
NME2P1 ALYREF PCK2 RNF24 AIFM1 SCARB1 SELENOM TMEM169 FBXL16 SLC38A12 CALR H4C4 MARCKSL1 B9D2 BAIAP2L1 SPINK2 SLC18B1 SLC38A1 FSD1 CACNA1F C1RL CLDN7 SPARC BCOR EIF4E2
NTN5 SDHB SLC44A1 ENC1 DPP9 TPST1 MX2 RBM17 SLC29A1 SORBS3 YIF1B PTRH1 EML4 RNASE4 GCHFR CLEC5A RNF144A TJP3 DNAJB2 BCORL1 TSPAN7 SEC22C F12 SLC16A11 ADCK1
POLA2 FYCO1 S100Z ATP2B4 KCNJ5 SLC52A1 SNX11 CD96 GNG8 H4C16 EIF4EBP1 GPN2 BCL2 CDS1 TXK ADI1 ALDOA BICDL1 ADAM28 GABBR1 TMEM44 COL6A3 DOCK1 CINP STRBP
ARMC6 ARPIN GNL1 NRP2 B4GALT7 THOP1 PCMT1 MRTO4 PARVB SALL2 MAPRE2 DNAJA4 H2AC4 DERL3 SLC29A2 TSHZ3 NKD2 KCNK6 HOOK2 CLIC5 CAPN12 RDH16 MED27 DHX58 TNFRSF10B
RALA ZNF836 CYP2R1 NSDHL HDGF NT5DC2 CLDN12 SRM SAMD4A SMAGP NUDT3 FARSB TM2D3 TEDC1 SMARCB1 SEPTIN3 ANKHD1 SAV1 IGIP MT3 NDUFA9 SAMD1 TIMM44 BCKDK TM9SF1
MXD1 ITGB1BP2 ARMC10 AGTPBP1 PRG4 CETN2 ICAM4 WDR54 MYO1E ALG8 TOR4A HCFC1R1 PSEN2 ATL3 KLHDC1 CHD7 ATP5F1D TMEM106C H4C3 S100A13 STIMATE URB2 NIPSNAP1 PNMA2 ALPP
MEX3B NPAS1 ZDHHC24 PELI2 MYOM1 ACE CLUH ATP5MC1 CHMP2A ADGRA2 NRM PCSK1N CKB ROBO3 SIRT4 USE1 ODAD3 EPB41L5 TUFT1 TCEA3 DHX35 DUS3L EBNA1BP2 DPH2 CDKAL1
SYP OVGP1 KCNMA1 MRPS7 IL3 BANF1 SERPINI1 MAMLD1 PLAG1 TTC3 COX8A STAC3 SEC62 CORO6 CENPP FGF11 COG5 ERRFI1 TBL1Y RAB3IP TIPE2 JAG2 FEZ1 RIMS3 DCPS
PLAGL1 RBM28 DOCK9 DDTL RINL FOXO3 TMEM192 PMCH FHL1 PRXL2C ZNF580 ZNF526 UPK1A CXXC5 ZBTB33 TBPL1 ICOSLG NRGN ZNF786 RCOR3 DDIT4 P4HA2 ALG14 SEL1L3 HEATR3
DHRSX TAOK2 RHOC NAV1 CYC1 TMEM243 PIAS3 TSPAN4 LILRA4 ZSCAN18 UFC1 SOX12 YPEL5 GOLGA7B DYNLT3 DIXDC1 MXRA7 NRAS CBR1 PTPA SYT11 WDR4 DNAAF11 LRATD2 AHR
LILRB2 FBLN5 TRIM7 PES1 MFGE8 MAP3K20 SNX24 DPCD L3MBTL3 SLC2A9 ZMYM2 KAT6A RLN1 GPBAR1 REM2 LPIN1 CLEC4C RAD51AP1 KRT18 LZTS3 COQ2 SAMHD1 MPZL1 EXTL2 NDUFS3
ADAMTS6 TLCD3B ENDOG ADARB1 CCNYL2 P2RX1 VAV2 GPR174 MCEMP1 PRDM8 GALR2 GLYCTK RALGAPA1 PLXNB1 SLC25A51 TSPAN9 MYL6B TMEM255B PLAC8 BRD4 PFN2 GRIN3B ZFP2 SIDT2 WASHC2A
MYCBP2 AURKAIP1 FXYD2 GTF2F1 LILRA1 SMAD3 BICRAL STAT4 SNRK LILRB1 ADGRL1 MKKS OVCA2 CLEC12A CCNYL3 MTMR11 MIIP TPCN2 ADAP1 SH2D1A ARSB KANK3 SLC6A6 PYROXD1 ITGA3
SEMA4F MAP3K6 PUSL1 PMCHL1 CCNYL1 ST8SIA1 ANXA1 PLEKHA5 TNFRSF10D ACY1 MPDU1 LYPD3 CFP BCL6 RETREG1 H1-2 BDH1 DHRS4 ANGPTL6 NOMO1 MAGT1 NIT2 ENO2 FILIP1L SGPL1
TRIM46 MICOS13 ANXA11 H4C9 FYN TUBB4B PPFIA3 DOK3 ZDHHC9 STK32C LNX2 FAM216A MEP1A DENND2C MGP MRPL37 SLC23A2 SFXN4 STAMBPL1 NUDT11 NCKAP1 FANCE CNN3 PIGW COQ7
GPR84 PCOLCE HMBS ADPRS TNNT1 DDO DDX10 MLEC GSPT2 TMUB1 ZBTB20 COA4 PARVG RNASE2 NDE1 TRNP1 HTRA1 COG7 FGFRL1 PLEKHG2 CRTAP ABITRAM MARCO GMPPB YPEL2
ZNF362 CEP70 DHRS9 MPZL2 ORAI2 ISYNA1 TMEM71 CNPY3 ATL1 FAM184A TNFSF13 ZFP90 RNASE3 ATP13A2 TNFSF4 HNRNPDL AP5S1 NAT8B MAPRE3 GRWD1 ZBTB21 HIP1R TRIB3 PRXL2A LMOD3
MX1 NFE2 ELP4 NLGN2 NDUFS7 RICTOR ZNF518B KIF22 SYNJ2 ACADS MCM8 STX1A NAGLU PHF13 NOMO3 SDHC PKN3 PTK2 POGLUT3 ZNF217 CNST RADX PHLDB1 REXO5 SERINC5
MYDGF CALML4 CHCHD5 DNAJC17 LAMA5 CAMK2N1 PLEKHH3 RPS6KA5 ABLIM1 SKAP1 LILRB5 ITK ZDHHC19 AKT1S1 FERMT3 ANKHD1-EIF4EBP3 PRKCH S1PR1 SOX8 ABCA3 NLRP12 H4C5 CCL2 F8A1 PIWIL2
SYTL2 RTN2 FUOM MVB12B POU4F1 ITGB7 ACBD4 SIK1 NFE2L1 PCSK5 KLF9 COPE SUCNR1 PCCB NOMO2 OSGIN1 QTGAL SPATS2L SPOUT1 SLC46A1 ACO2 LHX2 GTF2IRD2B NME1-NME2 IDH2
SH3BGRL2 CUBN ALPI H4C14 PYGO2 DOCK3 KCNK13 STEAP3 ANAPC16 TNFAIP3 PIK3IP1 TTF2 AP2M1 ZNF346 TIPARP NUDT10 CDC7 LMBR1L SLFN11 NOPCHAP1 UBQLNL CCDC66 MIPEP ENPP4 RPL37
PWWP3A PMF1 LY9 NAGPA F8A3 HERC2 DELE1 NDUFA10 SUSD1 CLEC4A AP3M2 CLHC1 BNIPL YPEL4 LAIR1 MST1 TMEM14A RRBP1 PEMT WASHC2C PMF1-BGLAP TRPC1 SIRPB1 PRR11 RPS6KA4
CAMLG RING1 TTYH2 PTRHD1 MBOAT7 SCAMP2 SIRPG REEP5 PLXDC1 SPAG7 ATP23 ALG1 APOOL PRSS36 TMEM156 DLK2 CHCHD6 IVD COL9A2 SLC2A3 COL6A2 NMRK1 MRGBP SUSD3 DBN1
CDCP1 STARD10 FBXO32 CD55 CR2 PDIA6 PRSS3P2 HSPA2 ICA1L SEPTIN6 TBL1X BLOC1S5 APOBR PBRM1 RALGPS1 PAX8 HGH1 ERCC1 CLN6 NUDT16 FOXD2 RTCB CRIP2 SERPINE2 MYG1
PPP1CB TUBB6 EPHA1 SYTL3 NAPA COX15 SLC29A3 PLOD3 SPON1 TUBB3 GSE1 MAOA ITSN1 LTBP4 CHD9 CCDC14 NDUFB2 DHRS4L2 ZNF821 CRYBB1 FAM241B MCM5 OCEL1 MTERF4 APEX2
IDH3G HSCB BET1L FBXO2 MAN2B1 ARL3 SPRYD4 PFKM RTP4 ACYP1 H2AZ1 CEP68 RNASEH2A CGN ELOVL1 LYST HSD17B7 VAMP8 MYO19 WNT10B SLC35A4 GYPC TRIM25 TRAPPC2 LTA4H
PLCL2 TNFRSF10A GFI1 FOLR2 NRDE2 RNH1 SLC16A10 PMCHL2 MTURN FNDC11 ABCB1 SLC38A7 SELENOS BTG1 H4C2 SYNGR3 ASAP3 PTH2 SLC25A52 CARD9 BLNK H4C12 IL12RB1 NUBP1 TRIP10
ICAM5 EEF1A2 SLC39A3 PAK1IP1 TXLNB ARMCX5-GPRASP2 DRAP1 ITM2C FAM174C HSD17B6 EARS2 RAB6B EXOSC5 CCNB1IP1 CEP95 H1-10 FMNL2 PDCD4 YJEFN3 NPAT NCR3 TRMT1 HINT3 SUV39H1 TMEM59L
SLC25A14 ICAM2 A4GALT BCL9 FAM107B STAG3 DNAJC3 ZNRD2 CHST14 ARHGAP12 GATAD2B MPHOSPH6 DHDH THOC6 F2RL1 PCGF2 ATP6V1E2 ALDH16A1 ELOVL4 LNPEP ALPK2 DDX49 METRN SLC2A14 CPLANE2
FUCA2 PGM2L1 ADAMTS4 SLC17A7 PGLS CAPN11 NXF1 MRPS12 FZD3 TRPV2 SRFBP1 MTHFD1 MGLL CALY GSS GEMIN6 TBL1XR1 SUSD4 NOP16 SLC22A17 CLTA INO80C XPNPEP2 NR2C2AP CDKN2C
OPA3 SERPINF2 HABP4 STPG1 ABLIM2 SP140L LGALS9B GATB TARBP2 TANGO2 FBXO6 ADCY4

Gene set: Genes Changed In HDACi 4B Vs Vehicle Treated Friedreich Ataxia Patient Blood Cells GSE30933
Study: GSE30933
